Metallo-Endopeptidase Neprilysin White Preadipocytes GSE117270 1
Homo sapiens, Enrichr library RNAseq Automatic GEO Signatures Human

Study: GSE117270
Set type: genes differentially expressed between conditions of a GEO RNA-seq study

Up-regulated or higher (250):
ABAT, ABHD13, ABHD17C, AC009065.1, ACOT13, ACYP2, ADAM17, ADGRL1, AK4, ANKRD30B, ANXA3, ARFGEF3, ARHGEF26, ARL5A, ASPHD1, ATP1B1, ATP8B4, BARX1, BCAM, BCHE, BEGAIN, BHLHE41, BMP2K, BRWD1, C1orf115,
C1QTNF1, CA11, CA12, CA9, CADM3, CALD1, CCNJL, CD14, CD200, CDH3, CDK18, CEL, CELF2, CELSR2, CERS4, CHL1, CHN2, CHST1, CHSY1, CLDN1, CLDN16, CPE, CRACD, CRLS1, CSF2RB,
CYLD, CYRIB, DAPK1, DBNDD1, DELEC1, DEPP1, DIPK1A, DMTN, DOCK8, DSG2, DTX4, DUSP8, EFCAB5, EGFL7, ENPP4, EPHB6, EYA4, FAM124A, FAXC, FBLL1, FBXO2, FGF9, FKBP4, FLRT3, FNDC10,
FSD1, GCH1, GCLC, GLUD1P3, GNG7, GPR155, GPRC5B, GPRC5C, GRAMD4P7, GRK3, HACD1, HAND2, HCN2, HEG1, HINT3, HLA-J, HMGN1, HOXA2, HOXA3, HOXA5, HS2ST1, HUNK, HYAL3, ICOSLG, IGFBP7,
ITIH5, KCNC4, KCNMA1, KIF13A, KLF5, KLF9, KLHL5, LACTB, LAMA4, LAMA5, LGALSL, LPAL2, LRATD2, LRRN2, LXN, LYN, LYPLA1, MAF, MAPK8IP2, MARCHF3, MCCC2, MGARP, MGAT3, MIEN1, MIR1915HG,
MPP7, MXRA5, MXRA5Y, MYEF2, MYO5B, NAGPA, NDRG2, NEO1, NICOL1, NIPA1, NOTCH2NLA, NPY4R, NSUN7, NUTM2B, NXPH4, OBSCN, ODAPH, OLR1, OSGIN2, OTULINL, PALM, PALS2, PARP8, PDGFRL, PDK1,
PDLIM3, PDZD4, PERP, PGM2L1, PHKA1, PIEZO2, PKD2, PKP2, PLG, PLIN2, POLR3G, PON2, PPP4R2, PPP4R4, PRELID2, PRKAA2, PRKACB, PTBP3, PTPN3, PTPRJ, PYGL, RAB11FIP1, RAB27B, RAB3IP, RAB6B,
RARRES1, RGS7BP, RHOU, RMND5A, RP11-162P23.2, RP11-309L24.4, RP11-597D13.7, SALL2, SCAMP1, SCG2, SCOC, SDR42E1, SEC14L6, SEZ6L2, SH3RF2, SHB, SHC2, SHISAL1, SLC16A1, SLC22A23, SLC22A3, SLC22A5, SLC25A23, SLC25A36, SLC28A3,
SLC2A5, SLC39A8, SLC44A1, SLC46A1, SLC47A1, SLC49A4, SLC7A2, SLCO3A1, SLITRK4, SMIM15, SNX4, SPON1, SPTBN2, SRGAP2C, ST6GAL1, STAU2, STOX2, SULT4A1, SYNPO2L, SYT15, TBC1D4, TBC1D9, TCIM, TDG, TFAP2A,
TFRC, TLE1, TMED5, TMED7, TMEM14A, TMEM165, TMEM200C, TMEM64, TMEM70, TMEM87B, TPD52, TRIM24, TTLL7, TVP23B, VANGL2, VLDLR, WNT4, ZFPM1, ZFPM2, ZMPSTE24, ZNF177, ZNF667, ZNF674, ZNF770, ZNG1E

Down-regulated or lower (250):
AC007325.4, AC009120.3, AC009336.19, AC027612.6, AC073333.1, AC090094.1, AC240274.1, ACBD4, ACTR8, ACVRL1, ADGRL4, AEBP1, AGER, AHI1, AL513122.1, ALMS1, ANPEP, APCDD1L, ARAP1, ARHGAP24, ARL13B, ARMCX6, ARPC1B, ATP8B2, B3GNT8,
BIN3, BTBD8, C2orf68, CACHD1, CALHM2, CAMKK1, CAPG, CAPN3, CASC3, CATSPERH, CD109, CD44, CEP164, CEP192, CH17-64J14.4, CHN1, CHST11, CITED2, CKLF, CLDN18, CLDN7, CLMP, COG3, COLEC12, COX7A1,
CPED1, CRABP2, CREB3L2, CWC25, CXCL12, DBI, DLG5, DLGAP4, DMAP1, DNAH1, DOCK1, DPP9, DPYD, DRAP1, DSEL, DSP, DUOX1, DUSP11, DZIP1L, E2F4, EEIG1, EFS, EHD4, EIF3A, EMP1,
EMP2, ENPP1, ENPP2, EP400, FAM149B1, FAM156A, FARP1, FBLN1, FBLN5, FBXO15, FKBP10, FLII, FMNL2, FMNL3, FN1, FOSL1, GAB2, GALE, GBF1, GEM, GJC1, GLI3, GOLGA3, GORAB, GREM2,
GUSB, H2AC11, HAUS4, HMGA1, HMGXB4, HNRNPF, HOXD1, HOXD3, HOXD4, HOXD8, HSD17B2, HSPA1L, IFT122, IGF2BP1, IGHVII-30-43, IL11RA, IL17RC, IRS1, ITGB1P1, JUNB, KANSL2, KCTD21, KIAA1549L, KIAA1755, KITLG,
KRABD2, KRTAP1-5, LAMA2, LENG8, LMNB2, LRRC15, LRRC28, LRRFIP2, LRRK1, LRRN3, MAD2L2, MAMLD1, MAPKAPK3, MLX, MMP1, MNT, MOXD1, MYO18A, NAB2, NAGK, NANOG, NCAPH2, NET1, NFYA, NHLRC3,
NHSL2, NTM, NUMA1, OAF, PARP15, PBX2, PCDH18, PCDHGA4, PCDHGA7, PCOLCE, PEX11B, PHLDB1, PIAS3, PIGCP1, PLCL2, PLEKHM1P1, PLIN3, POLM, POLR3A, PPARD, PPFIBP1, PPIEL, PRPF3, PRR16, PRSS12,
PRX, PSG5, QARS, RARG, RASA1, RBM22, RFX8, RIN2, RNASE4, RP11-235E17.2, RP11-252A24.2, RP11-2C24.9, RP11-463D19.2, RP11-561B11.2, RP11-65B7.2, RP11-864I4.1, RP11-927P21.5, RP5-1022E24.6, RPL7P1, RPS18P9, RSAD1, RUSC1, S100A13, S100A4, S1PR2,
SASH1, SCUBE2, SERPINF1, SERTAD3, SFSWAP, SH3BP2, SIX1, SLC1A3, SLC25A45, SLC48A1, SLC9A7, SMG1P1, SMIM11, SPDYE10, SPRY4, SQOR, SRPX, STAT5A, SULT1A4, TBC1D2, TBX15, TEF, TINF2, TMEM119, TMUB2,
TSSC2, TTC3, TTF1, TTLL3, TUBB6, TUBGCP6, TWIST1, TYW1B, USP36, USP4, VIM, VIRMA, WASHC1, WDFY2, WDR73, WNT5B, XPNPEP1, XYLT1, ZCCHC24, ZFP37, ZNF274, ZNF501, ZNF586, ZNF763, ZZEF1
